# LJP006 HS578T 3H-canertinib-10

Organism: Homo sapiens
Source: Enrichr library LINCS L1000 Chem Pert
Set type: genes differentially expressed after treatment with a drug or compound
Resource: https://clue.io/

Up-regulated or higher (37):
- IGKC (immunoglobulin kappa constant)
- IGHM (immunoglobulin heavy constant mu)
- IFITM1 (interferon induced transmembrane protein 1)
- HMOX1 (heme oxygenase 1)
- SNAP25 (synaptosome associated protein 25)
- HSPA1A (heat shock protein family A (Hsp70) member 1A)
- HOXC6 (homeobox C6)
- IGLL3P (immunoglobulin lambda like polypeptide 3, pseudogene)
- DEFB1 (defensin beta 1)
- MXRA5 (matrix remodeling associated 5)
- PGGHG (protein-glucosylgalactosylhydroxylysine glucosidase)
- COL9A3 (collagen type IX alpha 3 chain)
- OLFM1 (olfactomedin 1)
- DNAJB1 (DnaJ heat shock protein family (Hsp40) member B1)
- NUPR1 (nuclear protein 1, transcriptional regulator)
- BAG3 (BAG cochaperone 3)
- GATM (glycine amidinotransferase)
- CLDN10 (claudin 10)
- PENK (proenkephalin)
- CNOT4 (CCR4-NOT transcription complex subunit 4)
- GUSBP11 (GUSB pseudogene 11)
- AQP1 (aquaporin 1 (Colton blood group))
- HSPH1 (heat shock protein family H (Hsp110) member 1)
- DYRK3 (dual specificity tyrosine phosphorylation regulated kinase 3)
- RGS2 (regulator of G protein signaling 2)
- WIPI1 (WD repeat domain, phosphoinositide interacting 1)
- IGHD (immunoglobulin heavy constant delta)
- SPR (sepiapterin reductase)
- HSPA6 (heat shock protein family A (Hsp70) member 6)
- COL16A1 (collagen type XVI alpha 1 chain)
- PCDH9 (protocadherin 9)
- TRPM4 (transient receptor potential cation channel subfamily M member 4)
- SCNN1A (sodium channel epithelial 1 subunit alpha)
- CX3CL1 (C-X3-C motif chemokine ligand 1)
- KDM3A (lysine demethylase 3A)
- IGL (immunoglobulin lambda locus)
- DDIT4 (DNA damage inducible transcript 4)

Down-regulated or lower (54):
AHR ALCAM AMD1 AMIGO2 ANXA1 APOD AREG ARHGAP29 ASPH CCDC86 CCN1 CCN2 CCNE2 CD9 CTBP2 CXCL10 CXCL9 CYP1A1 DKK1 EDN1 EPHA2 ETS2 F2RL1 FABP4 FADS1
FHL1 FOSL1 FST GNAS HLA-DQA1 HMGA2 IER3 JUN KMO LAMA3 MAFF MYBL1 MYC NEDD9 NFIB NFKBIA NIP7 NXN PHACTR2 PHLDA1 PHLDA2 RRS1 RTN1 ST6GALNAC2 THBS1
TIPARP TOX3 YWHAE ZBED2
